Organism: Homo sapiens
Source: Harmonizome dataset Tahoe Therapeutics Tahoe 100M Perturbation Atlas
Set type: drug perturbation
Association: gene-drug perturbation associations by differential expression of gene following drug perturbation
Measurement: gene expression by RNA-seq

Increased expression (100):
SAMD4A, HSP90AA1, ZSWIM6, NDRG1, ITGA2, EFNA5, PARP14, EXT1, HIVEP2, GOLGB1, RAD51B, DSPP, GAPDH, DDX60L, KIAA1217, APLP2, EEF1A1, AHNAK, MX1, PTK2, PABPC1, RPS12, FHIT, TPM3, PGBD5,
MCL1, ANO6, RPS6, INTS6, INPP4B, SMAD3, BRD2, IFI27, ASAP1, ABTB2, HDAC9, PRKCA, STAT1, HSP90AB1, DDX60, FBXO32, DTNA, MSN, OAS3, IFI44L, MX2, ATXN1, VEGFA, RIGI, SIPA1L1,
TEAD1, IFI16, G0S2, EIF2AK2, IMMP2L, FHIP1A, RNF213, NAV2, PLOD2, BAZ1A, SPTAN1, MYO5B, ZBTB38, ABL2, ATP2B4, SEPTIN11, ENO1, TIMP2, RAI14, SGMS2, CD44, SMYD3, PLEKHA5, MACC1, RUNX1,
PPARD, HSPA8, ARIH1, FER, ZBTB20, ETV6, ARRDC3, MT2A, NALF1, MGAT5, USP53, MACF1, VGLL3, SDC4, SAMD12, RAB10, RALGPS2, SEPTIN9, FTL, IFIT3, ZFP36L1, RPL37A, EEF1G, RAPGEF2, GBE1

Decreased expression (100):
- FN1 (fibronectin 1)
- HSPA5 (heat shock protein family A (Hsp70) member 5)
- HSP90B1 (heat shock protein 90 beta family member 1)
- ERO1A (endoplasmic reticulum oxidoreductase 1 alpha)
- PTMA (prothymosin alpha)
- NPEPPS (aminopeptidase puromycin sensitive)
- ACTG1 (actin gamma 1)
- NAMPT (nicotinamide phosphoribosyltransferase)
- RAD21 (RAD21 cohesin complex component)
- PGK1 (phosphoglycerate kinase 1)
- MARCHF6 (membrane associated ring-CH-type finger 6)
- SLC38A1 (solute carrier family 38 member 1)
- STRN3 (striatin 3)
- TOP1 (DNA topoisomerase I)
- LMO7 (LIM domain 7)
- TFG (trafficking from ER to golgi regulator)
- HIF1A (hypoxia inducible factor 1 subunit alpha)
- CD2AP (CD2 associated protein)
- ASPH (aspartate beta-hydroxylase)
- KDM3A (lysine demethylase 3A)
- TSC22D2 (TSC22 domain family member 2)
- SCD (stearoyl-CoA desaturase)
- FNDC3B (fibronectin type III domain containing 3B)
- ITCH (itchy E3 ubiquitin protein ligase)
- TMSB4X (thymosin beta 4 X-linked)
- GOLGA4 (golgin A4)
- KMT2E (lysine methyltransferase 2E (inactive))
- GARS1 (glycyl-tRNA synthetase 1)
- RBPJ (recombination signal binding protein for immunoglobulin kappa J region)
- S100A6 (S100 calcium binding protein A6)
- ARID4B (AT-rich interaction domain 4B)
- ARF1 (ARF GTPase 1)
- TMEM263 (transmembrane protein 263)
- LMAN1 (lectin, mannose binding 1)
- RAB1A (RAB1A, member RAS oncogene family)
- CNOT2 (CCR4-NOT transcription complex subunit 2)
- PJA2 (praja ring finger ubiquitin ligase 2)
- TMSB10 (thymosin beta 10)
- PRRC1 (proline rich coiled-coil 1)
- ATP1B1 (ATPase Na+/K+ transporting subunit beta 1)
- ARHGAP29 (Rho GTPase activating protein 29)
- G2E3 (G2/M-phase specific E3 ubiquitin protein ligase)
- HMGB2 (high mobility group box 2)
- FAM3C (FAM3 metabolism regulating signaling molecule C)
- FUT8 (fucosyltransferase 8)
- CALU (calumenin)
- RBM39 (RNA binding motif protein 39)
- SREK1 (splicing regulatory glutamic acid and lysine rich protein 1)
- TPM4 (tropomyosin 4)
- ITGB1 (integrin subunit beta 1)
- GFPT1 (glutamine--fructose-6-phosphate transaminase 1)
- TMEM123 (transmembrane protein 123)
- COPA (coat protein complex I subunit alpha)
- ZFAND3 (zinc finger AN1-type containing 3)
- ARL6IP1 (ARL6 interacting reticulophagy regulator 1)
- RNF145 (ring finger protein 145)
- CDC73 (cell division cycle 73)
- TOP2A (DNA topoisomerase II alpha)
- UBE2D3 (ubiquitin conjugating enzyme E2 D3)
- SMURF2 (SMAD specific E3 ubiquitin protein ligase 2)
- SLMAP (sarcolemma associated protein)
- DYRK1A (dual specificity tyrosine phosphorylation regulated kinase 1A)
- CANX (calnexin)
- PPP2R5E (protein phosphatase 2 regulatory subunit B'epsilon)
- MBOAT2 (membrane bound glycerophospholipid O-acyltransferase 2)
- GNAS (GNAS complex locus)
- USP3 (ubiquitin specific peptidase 3)
- MAP4K5 (mitogen-activated protein kinase kinase kinase kinase 5)
- TM4SF1 (transmembrane 4 L six family member 1)
- LIMCH1 (LIM and calponin homology domains 1)
- SPAG9 (sperm associated antigen 9)
- RHEB (Ras homolog, mTORC1 binding)
- CAPN2 (calpain 2)
- KDM5B (lysine demethylase 5B)
- MAL2 (mal, T cell differentiation protein 2)
- RBM25 (RNA binding motif protein 25)
- HNRNPD (heterogeneous nuclear ribonucleoprotein D)
- MATR3 (matrin 3)
- CDK17 (cyclin dependent kinase 17)
- GORASP2 (golgi reassembly stacking protein 2)
- SEC23A (SEC23 homolog A, COPII component)
- WAC (WW domain containing adaptor with coiled-coil)
- NDFIP1 (Nedd4 family interacting protein 1)
- COPB2 (coat protein complex I subunit beta 2)
- WTAP (WT1 associated protein)
- CRABP2 (cellular retinoic acid binding protein 2)
- DHX15 (DEAH-box helicase 15)
- ANXA2 (annexin A2)
- KPNB1 (karyopherin subunit beta 1)
- RRAS2 (RAS related 2)
- LCORL (ligand dependent nuclear receptor corepressor like)
- KMT2C (lysine methyltransferase 2C)
- CCND1 (cyclin D1)
- SACK1A (scaffolding CK1 anchoring protein A)
- CLINT1 (clathrin interactor 1)
- EREG (epiregulin)
- ACBD3 (acyl-CoA binding domain containing 3)
- TM9SF3 (transmembrane 9 superfamily member 3)
- TMEM39A (transmembrane protein 39A)
- MORF4L1 (mortality factor 4 like 1)

Gene list: Irinotecan_NCI-H2347
Irinotecan perturbation in NCI-H2347 cell line (Tahoe Therapeutics)
